BRD-K06180729_DM163 BRD-K06180729_A375_24.0_h_10.0_um
Homo sapiens, Harmonizome dataset LINCS L1000 CMAP Signatures of Differentially Expressed Genes for Small Molecules

Set type: small molecule perturbation
Association: gene-small molecule associations by differential expression of gene following small molecule perturbation
Measurement: gene expression by L1000 assay

Increased expression (52):
- 1060P11.3
- AKR1B10 (aldo-keto reductase family 1 member B10)
- AKR1C3 (aldo-keto reductase family 1 member C3)
- APP (amyloid beta precursor protein)
- CA2 (carbonic anhydrase 2)
- CD200 (CD200 molecule)
- CHI3L2 (chitinase 3 like 2)
- CHST2 (carbohydrate sulfotransferase 2)
- COL2A1 (collagen type II alpha 1 chain)
- CTSZ (cathepsin Z)
- EXT1 (exostosin glycosyltransferase 1)
- F11R (F11 receptor)
- FAM117A (family with sequence similarity 117 member A)
- FST (follistatin)
- GRB7 (growth factor receptor bound protein 7)
- GYPC (glycophorin C (Gerbich blood group))
- H2BC8 (H2B clustered histone 8)
- HAL (histidine ammonia-lyase)
- HHEX (hematopoietically expressed homeobox)
- HLA-DRA (major histocompatibility complex, class II, DR alpha)
- HOMER3 (homer scaffold protein 3)
- IGFBP2 (insulin like growth factor binding protein 2)
- IGFBP5 (insulin like growth factor binding protein 5)
- IRAG2 (inositol 1,4,5-triphosphate receptor associated 2)
- LAMP1 (lysosome associated membrane protein 1)
- LOC100505650
- MARCHF3 (membrane associated ring-CH-type finger 3)
- MMP14 (matrix metallopeptidase 14)
- MUC4 (mucin 4, cell surface associated)
- NCAM1 (neural cell adhesion molecule 1)
- NFE2 (nuclear factor, erythroid 2)
- NPIPB3 (nuclear pore complex interacting protein family member B3)
- PAWR (pro-apoptotic WT1 regulator)
- PDIA3 (protein disulfide isomerase family A member 3)
- PRUNE2 (prune homolog 2 with BCH domain)
- RAMP1 (receptor activity modifying protein 1)
- RGCC (regulator of cell cycle)
- RNF128 (ring finger protein 128)
- RNF130 (ring finger protein 130)
- RUBCNL (rubicon like autophagy enhancer)
- S100P (S100 calcium binding protein P)
- SERPINA1 (serpin family A member 1)
- SERPINB3 (serpin family B member 3)
- SLC25A14 (solute carrier family 25 member 14)
- SPINT2 (serine peptidase inhibitor, Kunitz type 2)
- SPON2 (spondin 2)
- SPRR3 (small proline rich protein 3)
- TGFBI (transforming growth factor beta induced)
- TSPAN5 (tetraspanin 5)
- TSPAN7 (tetraspanin 7)
- UBE2J1 (ubiquitin conjugating enzyme E2 J1)
- ZFP36L1 (ZFP36 like 1 zinc finger CCCH-type)

Decreased expression (113):
ABCA8, ADAMTS1, ADD3, ADI1, ANXA3, APOD, AREG, ARPP19, ATF1, BCAT1, BST2, CAMK2N1, CCL19, CCL5, CCN3, CD59, CETN3, CFTR, CLIC5, CRYAB, CRYZ, CSRP1, CTH, CXCL12, CXCL14,
CXCL9, DCN, DLD, DNAJB1, DST, DYNLT3, EBNA1BP2, EFEMP1, EPB41L2, ERBB3, FABP4, FBLN5, FNBP1, GATA6, GBP1, GOLT1B, GPD1L, GPRC5A, GPRC5B, GSPT2, HSPA13, IDH3A, IFI44L, IGF1, IGFBP6,
IGFBP7, IL18, KANK1, KRT14, KRT15, KRT17, KYNU, L1CAM, LGALS3BP, LUM, LY75, MET, MPZL1, MXRA7, NFIB, NRIP1, OLR1, OXCT1, PAICS, PAPSS2, PBK, PEG10, PHLDA1, PIK3R1, PNMA8A,
PPA1, PRNP, PRPF4, PSIP1, PSMG1, PTGDS, PTGER4, PTN, PTP4A1, PTX3, RCAN1, RP2, S100A13, S100A4, SC5D, SCGB2A2, SLC25A4, SMS, SNAPC1, SOAT1, STAT1, SULT1C2, SYNM, TAX1BP1, TCAF1,
TFAP2B, TFPI, THBS1, TLR4, TM4SF1, TOP2A, TUBB2B, TVP23B, TXNDC9, UFM1, USP1, USP22, VTCN1
